Organism: Mus musculus
Source: Enrichr library HDSigDB Mouse 2021
Set type: gene signatures collected for Huntington's disease research
Resource: https://www.hdinhd.org/

Genes (117):
Acadl, Aldoa, Aldoc, Alpl, Ampd1, Aoc3, Asph, Atp1b1, Basp1, Bcap31, Cacna2d1, Cavin1, Cct6a, Cct8, Cd36, Cdh13, Cenpv, Chchd2, Chchd3, Ckm, Cltc, Cmc1, Cnp, Cntn1, Cox5a,
Cox5b, Cox6a1, Cox6b1, Cox6c, Cpt1b, Csl, Cyc1, Ddb1, Diras2, Dlat, Dld, Dlst, Dpysl2, Dync1h1, Eef1d, Eno1b, Eno3, Epb41, Epb41l1, Etfb, Fbn2, Gfap, Gnao1, Gnaz, Gnb1,
Gnb2, Gpm6a, Hadha, Hnrnpc, Hsd17b10, Immt, Itpr1, Jph2, Lancl1, Ldha, Ldhb, Lsamp, Luc7l2, Mdh1, Mog, mt-Co2, mt-Co3, Mtx1, Ndufa13, Ndufa8, Ndufa9, Ndufb10, Ndufb9, Ndufs1, Ndufs3,
Ndufs5, Ndufv1, Ndufv2, Negr1, Nptn, Ntm, Opcml, Phb2, Pkm, Plin4, Plp1, Prnp, Rab3a, Rac1, Septin7, Sfxn3, Sirpa, Slc1a2, Slc25a11, Slc25a3, Slc6a1, Snap25, Spag1, Sptan1, Srp9,
Stip1, Stx1a, Stx1b, Stxbp1, Syn1, Syp, Syt1, Syt2, Thy1, Tpp1, Uqcrc1, Uqcrc2, Uqcrh, Vdac1, Vdac2, Vdac3, Ywhag

Gene list: Intersection Of Human And Mouse Htt-interacting Proteins Identified By Pull Down Assay PMID17500595
Study: PMID:17500595
